BRD-K34489843
Homo sapiens, Harmonizome dataset LINCS L1000 CMAP Chemical Perturbation Consensus Signatures

Set type: small molecule perturbation
Association: gene-small molecule associations by differential expression of gene following small molecule perturbation
Measurement: gene expression by L1000 assay

Increased expression (202):
ERCC6L ADNP2 ZNF518A HNRNPM DYRK1A NUP50 KBTBD4 RAC1 MEPCE USP21 BICRAL MCM9 ZMYM4 UBP1 GZMK CD2 MAPRE1 KRT13 QRICH1 TAF5 KIF4A LCK APOM KDM3B NAP1L2
WDFY3 UBE2Z CCL4 SALL1 CHFR PBX1 SF3B3 EP400 ALMS1 FOXM1 MTARC1 CNOT9 PCF11 NCOA1 ZNF638 PLAA ERLIN1 MAPK6 PHF3 COL6A3 PZP HMGN2 FAM193A HMGN3 RIPOR2
CASC3 SETD2 PPP4R1 SOCS5 GTF3C2 FBXO7 DOP1A SOCS6 RBL2 DDX6 PHLPP1 ACKR1 CEBPD YLPM1 ARHGEF12 MORC3 TNKS PSME3 GON4L FZD7 YTHDF3 DCAF8 CLASP1 HMG20A SIRPG
IRX5 TXLNA THUMPD1 ZCCHC8 NUP153 KEAP1 ZNF142 STAU1 ZCCHC14 DHX15 FUBP3 TATDN2 ZNF84 RBM14 ZCCHC2 CREBBP GLUD1 FECH LRAT DPF2 ARHGAP19 GCNT2 SLC22A3 ATP5F1A HAUS3
ATAD2B HMGXB4 CDCA8 SOX11 CABYR ZNF257 RNF38 CCL19 SRRM1 POLD3 DHX29 CRTAM PPM1H STAG1 HBBP1 EGOT ARCN1 KLF11 ZBED1 STK26 SLTM SNRNP200 CTCF ZNF764 SENP6
CXCL9 S100A8 HOXC10 DDX1 BCL11B RERGL JADE1 INTS6 MRPL49 TAT CROCCP3 FYB1 BCLAF1 SYNE1 BLTP3B TBC1D5 FAM184A KRT15 ACADSB DUOX2 AKAP8 NHLRC2 UBE4B HHIPL2 MPHOSPH10
ALDH8A1 KRTAP5-9 SIRT1 LTF RSBN1 CHUK SEC16A CA14 DALRD3 WBP11 ZBTB5 TRAT1 PPP2R1B TRMT5 BIRC2 GFOD3P ZBTB40 CDC25A HNRNPD ZBTB14 RPS6KC1 CHMP3 PPP1R8 TOPORS USP22
NMT1 SRF THBS4 AGPAT1 NAV3 CHMP7 XCL1 SGMS1 PTPRD APBA2 ST7 BCAN IL1RN TENT4A STATH GIMAP4 RBFOX2 RAB1B PABPC1 DGCR8 MAPK1IP1L SEPTIN11 GOLGA4 MAP3K4 TMEM39B
P2RY13 PAPOLG

Decreased expression (193):
FCHO1, CTTN, HMOX2, RGCC, CAMK1D, ADAM17, LAMTOR2, CDHR5, EPS8L3, SERGEF, SGCE, IFT57, HTR1E, DDA1, KLK8, ZNF224, CAPN5, EDN1, B3GNT3, PPP5C, PROCR, RAB40B, MEG3, CRYBB2P1, BDH1,
FCRL2, CYB5B, CYP46A1, SCN3B, AGPS, DENND3, PAFAH1B3, CARHSP1, TMEM40, ABCF2, FKBP5, KLF4, SLC6A4, UTRN, APH1A, NT5C, CBLC, PRKAG2, RUFY2, ZNF706, POM121, NAA10, GIPC1, TMEM160, RHOC,
AQP8, PALMD, MYO1A, SLC19A3, KLK7, IL36RN, KDM4B, DCTPP1, KLK10, CYP17A1, PRNP, INHBB, TUBA8, SIRT2, PRSS3, ST6GALNAC4, AP1S1, SIGMAR1, ELAVL1, MYRF, CDX1, L1CAM, PARD6A, GATA4, PNMT,
ADAP1, JPT1, COL17A1, LRRC42, EXD3, PTK6, LY6H, INHBC, CORO2A, SLC6A11, RAB8B, MAPK14, PFDN6, SOX4, MPST, KCNJ5, TNFSF14, SHB, POLR2J2, BAD, STK4, LAMA3, DNAJB5, TTPAL, ZNF286A,
LGALS4, NOP14-AS1, COL8A1, SYNGR2, CDK5R2, PPARA, ARHGDIG, ZNF428, ACYP1, MRPS12, CALR, SLC39A4, IQSEC3, PEX16, ROBO3, LAMP5, P2RX5, KRT83, UEVLD, CACNB4, ZNF205, MNMIP1, PDCD5, CHODL, TSPAN31,
BAX, PSD4, ITPKA, RAPGEF3, SEC61A2, POF1B, MEGF8, ZNF665, GNB1L, RASSF7, RAB3A, OTUB2, BET1L, TST, FAM30A, ALOXE3, RAC2, VIL1, NTSR2, ETV6, PPARD, NOD2, PLAAT3, NPIPB3, POPDC3,
CYP11A1, DOK5, ITGB4, NR2E1, ADGRF1, PML, NCS1, IDH3A, ARRB1, TBXA2R, AKR1C3, N4BP2L1, DGCR6L, LGALSL, FADS3, TRIM25, CALML4, EDC3, RPL35, ABI2, SPSB1, TRAM1, KLHL28, SLC35F6, TSLIG2,
PRKACA, DAD1, GCNT4, GABRE, PLK3, TMEM230, KCNK10, CALM3, MYO15B, TLX2, AMIGO2, SST, PDZD2, HTR3A, KCTD17, TSHZ2, TUBBP5, CELF3
